# CPC005 VCAP 24H-gsk-3 inhibitor ii-10.0

Organism: Homo sapiens
Source: Enrichr library LINCS L1000 Chem Pert
Set type: genes differentially expressed after treatment with a drug or compound
Resource: https://clue.io/

Up-regulated or higher (23):
INHBE, CACNB1, COPS8, CHMP6, CNOT4, NPEPL1, CHML, ANK2, BTBD3, CCDC81, EED, NPAS2, PPP2R5D, NRG1, RPA1, APEH, HBS1L, ASAP3, REEP4, ABL1, CHD9, CRB1, CIAO3

Down-regulated or lower (14):
ATRAID, BAX, CALU, CTBP2, CUL4B, EMILIN1, GNAI2, GPR161, IVD, KCNMA1, NOX4, NPM3, ZNF329, ZNF83
